Organism: Homo sapiens
Source: Enrichr library L1000 Kinase and GPCR Perturbations
Set type: genes differentially expressed after knockdown, knockout, mutation or overexpression of the named gene
Resource: https://clue.io/

Up-regulated or higher (300):
ACHE ACOXL ADAMTS7 ADARB2 ADRA1A AGAP2 AGBL3 AKAP17A AKAP4 AKIRIN2-AS1 ALDOC AMELX ANKS1B AP4E1 ARIH1 ARSD ATP2B3 AVPR1A B3GALT1 BCO1 BIRC7 BPESC1 BTBD7 C22orf46P C3orf36
C5 C5AR2 CA10 CABP2 CACNA1B CADM4 CADPS CAPN11 CASP9 CCDC40 CCDC92 CCL27 CCT8L2 CD2BP2 CDH20 CDH9 CDKN2D CEND1 CFAP43 CHRNA4 CHRNA6 CHRNB4 CLCN7 CLEC16A CNGB1
CNNM1 CPNE6 CRX CTAGE1 CUL7 CUL9 DCAF13 DCAF8 DDO DDR1-DT DGKB DLGAP1 DNM1 DRD4 DTNB DYNC2I1 DYRK1B ECH1 EDRF1 EFNA2 EPHA5 EPHA7 EWSR1 EXTL1 FAM120C
FAM174B FBXO24 FCGR1A FEM1B FETUB FGF12 FGF16 FGF18 FKRP FLJ13224 FNDC8 FOXB1 FOXD2 FOXD3 FSCN2 FUT7 FUT9 GAD2 GCKR GDF11 GIPR GJC2 GLRA1 GLRA3 GNAT1
GON4L GPR135 GPR15 GPR17 GPR173 GPR4 GPX5 GRIN1 GRM5 GRTP1 GTPBP10 GUCY2F H2AC11 H2AC15 H2BC11 H4C1 HAGH HBP1 HCN2 HCRTR1 HDAC6 HGC6.3 HMX1 HNF4A HOXA6
HOXD9 HPS1 HS3ST3B1 HSD17B14 HSF4 HTR7P1 HUWE1 IFNA1 IFNA10 IFNA8 IGH IGLV6-57 IL17A INSRR IRGC JAK3 JPH2 KCNAB1 KCNH1 KCNK13 KIAA0087 KIAA0319 KIF24 KIF25-AS1 KNL1
KRTAP4-7 KRTAP5-9 LAMA1 LATS1 LBX1 LIG3 LINC00588 LOC100127886 LOC100130331 LOC100130354 LOC100506571 LOC1720 LOC399491 LOC400084 LOC646934 LTB4R2 LY6G6E MAGEB3 MAGI2 MAML3 MAPK11 MAPK8IP3 MATR3 MGAT3 MIA2
MMP24 MNX1 MPPED1 MRM1 MSH4 MYO5A N4BP2L1 NALF2 NEU2 NINL NPAS1 NPC1 NPHP1 NR2E3 NRL NSUN7 NTN3 OR10H2 OR2B6 OR2H2 OR2J2 OR2W1 OR3A1 OR7A17 OR7E87P
OXCT2 PAX3 PAX8 PCDH11X PCDHGA11 PDE1B PDZD7 PFKFB4 PGK2 PHF24 PIK3R4 PIN1P1 PITX3 PIWIL2 POM121 PPIAL4A PRKCG PRKN PRLR PRX RAP1GAP RAPGEF2 RARS2 RASGRP2 RBM17
RBP3 RECQL5 RFX1 RGS12 RGS7 RIPPLY3 RLBP1 RORB ROS1 RPS28 RRN3P1 RUSF1 S1PR2 SAA3P SARDH SCN10A SCN11A SCNN1D SEMA3D SERGEF SHC3 SIRT5 SLC2A4 SLC35E2B SLC4A10
SLC4A5 SLC9A5 SMAD5-AS1 SMAD6 SMG7-AS1 SOX14 SP3P SPG7 SPO11 SPPL2B SRPK2 SSX5 SUGP2 TAF1C TAF7L TAOK2 TAS2R14 TBC1D29P TBR1 TBX1 TECTA TEX28 TLX2 TMEM94 TNN
TNNI3K TRAPPC9 TRPM1 TSC2 TSPAN2 ULK1 USH2A USP29 VENTXP1 WDR59 ZBTB33 ZBTB40 ZCCHC14 ZNF205-AS1 ZNF214 ZNF268 ZNF276 ZNF34 ZNF358 ZNF76 ZNF771 ZNF80 ZNF81 ZNRF4 ZXDB

Down-regulated or lower (300):
ARFRP1, ADCYAP1R1, KCNJ9, EXOG, NUP85, RPS6, UBE2L3, DNAJB12, RPS13, ARK2N, C11orf16, TUB, HMGXB4, PYGO1, KRT38, GJB3, AMELY, RPS27, ZNF549, RIF1, IRS4, OSGIN2, RPL21, KDM4C, IQCB1,
RBFA, GABRB2, CYCS, AOC2, PCNA, F2RL2, ELK1, ZNF473, DCC, NPAP1, PLA2G2F, CHRNE, ESRRA, DONSON, NUDT7, WNT6, KIF20B, RPAIN, DCHS2, LOC730227, IQCH, FLJ21369, OPRL1, RPL27, RPS4X,
PACC1, MYD88, MSX2, SLC14A2, SH3TC2, MAB21L4, ST7L, DPF3, CYLC1, CXCR5, URB1, TINF2, NEDD8, ELK4, RPS10, RMND5B, EFR3B, CD226, CHAF1B, ZNF79, LIMD1, LINC00474, AP4S1, GPATCH4, SENP2,
PTPRCAP, BTNL2, LIMK1, MAGOH2P, KCNJ8, RPS23, ADAM20, ABI2, RHOC, RPS3A, COX10, TYMS, RBL1, GSTT4, METTL5, TUBGCP3, BNIP1, RRAGA, OTUD7B, HOXC11, PKMYT1, ADAM11, MRPL44, NRAS, RPL17,
FTH1P5, CDC42EP2, MOCS3, DCLK2, RPL23AP53, PPP2R1B, PSG11, CDC45, NACA2, CCDC85C, SLC18A1, WDR55, CIAO1, ZNF484, TAAR3P, DBR1, CENPO, CDC20, KBTBD4, DCLRE1B, GRM1, CAMSAP1, RPL39, RPL7A, IKZF3,
RERE, ZNF41, RPS14, SP100, PLK4, POLR3D, APC, MFSD6, PCIF1, EPB41L4A, CFL1, MCM3, EFNB1, RPL41, KIR2DL2, EXOSC7, CCKAR, RAD51, GABRG3, POLR3F, DISC1, ZNF550, LOC100128640, RANGAP1, TIMM17A,
NENF, RPL9, IFT56, ZCCHC4, SLC5A5, DZANK1, GINS3, GMPS, SEC23B, TOR1A, TPT1, DLG5, NEURL1, PSG1, C10orf88, ZBTB7C, TK2, ATP6AP1, TRAF2, DCUN1D2, ST3GAL5, TNK1, DNAH3, ACVR1B, PISD,
ATP5MC3, RPS12, SPACA1, SLC39A9, CWF19L1, PPIA, KMT2D, TTC22, OAZ3, MTNR1B, LOC145678, RPS24, EDEM1, P2RX6, EEF1G, OR5I1, DHX57, CDC25A, MMP27, S100A4, DCAF17, TBC1D13, ITGB5, SCLY, RPL32,
OPRM1, CA5A, MRPS16, CD300C, URB2, MED31, MRPL35, ULBP1, OTUD4, RPS18, TLK1, MKRN3, KCNA2, PPP2R5A, GPN2, CEP72, RBM12B-AS1, FBXO41, ERCC8, RRH, SIRPB1, RANBP1, SMYD5, RPE, PHAF1,
OR1F2P, ARMC8, SLC5A4, TTC21B, LMX1B, CTNNA3, NPY2R, TAF4, RPL13A, BIN3-IT1, EFCC1, SLC25A16, MCM6, YIPF4, NCR1, RNF31, E2F1, CDC14A, HGH1, POP1, MIR600HG, MFAP3, DR1, KLHL18, ZNF235,
RPSA, MTF1, RPLP0, TNFRSF21, CST8, PGM1, ART1, DKFZP434A062, LRRC37BP1, CLEC1A, RPL19, GMNN, GPRIN2, OGG1, TIMM8A, ANKRD26, MYO1C, IGHA1, RNASEH2B, TSN, RPL30, ACADS, FBXO22, EEF1A1, ASB7,
TOP3A, CPN2, SCAND2P, IL1RAPL2, RPS29, GAPDH, NOL12, TRMT44, CHPF, POFUT2, TLR6, EGFR, HSDL2, SPATA2, HOXC13, ZNF710, SUPT20H, SLC19A1, SHPK, PHLPP2, ATXN8OS, PCYT1A, RPL34, NKX6-1, DENND6B

Gene list: EGFR knockdown 96h HT29
